BD-59-TG01_0.1uM
Homo sapiens, Harmonizome dataset NIBR DRUG-seq U2OS MoA Box Gene Expression Profiles

Dose=0.1uM, 4-(2'-methoxyphenyl)-1-(2'-(N-(2''-pyridinyl)-4-iodobenzamido)ethyl)piperazine, alpha-Adrenoceptor Antagonists targeting ADRA1B (Novartis, 4658)

Link: https://pubchem.ncbi.nlm.nih.gov/compound/4658
Set type: drug perturbation
Association: gene-drug perturbation associations by differential expression of gene following drug perturbation
Measurement: gene expression by RNA-seq

Increased expression (1):
NDUFS4
